Gene set: CPC014 MCF7 6H-BRD-K56343971-10.0
Species: Homo sapiens
Database: Enrichr library LINCS L1000 Chem Pert
Set type: genes differentially expressed after treatment with a drug or compound
Resource: https://clue.io/

Up-regulated or higher (33):
AHCYL2 AMACR BCL7C BHLHE40 BIRC2 CAMK2B CAPN1 CAPN10 CCT6A CDH8 CELA2B CEP164 CLEC4A COL11A1 CPS1 CPS1-IT1 CRYZ CSNK1A1 EBP EI24 ETV2 FASTKD2 FDPS FLII FUBP1
GABBR2 GPER1 ITGB4 ODAD2 PAGR1 SMNDC1 TLCD3A WASHC3

Down-regulated or lower (38):
- AKR1B1 (aldo-keto reductase family 1 member B)
- ANO10 (anoctamin 10)
- ASGR2 (asialoglycoprotein receptor 2)
- BATF (basic leucine zipper ATF-like transcription factor)
- BNIP3 (BCL2 interacting protein 3)
- BSPRY (B-box and SPRY domain containing)
- CD2BP2 (CD2 cytoplasmic tail binding protein 2)
- CDC40 (cell division cycle 40)
- CHMP6 (charged multivesicular body protein 6)
- CLCNKB (chloride voltage-gated channel Kb)
- COX7C (cytochrome c oxidase subunit 7C)
- CPA2 (carboxypeptidase A2)
- CPNE6 (copine 6)
- CYLD (CYLD lysine 63 deubiquitinase)
- DSG2 (desmoglein 2)
- EED (embryonic ectoderm development)
- EIF4E2 (eukaryotic translation initiation factor 4E family member 2)
- GABRQ (gamma-aminobutyric acid type A receptor subunit theta)
- GPC4 (glypican 4)
- HSPH1 (heat shock protein family H (Hsp110) member 1)
- HUS1 (HUS1 checkpoint clamp component)
- IFT81 (intraflagellar transport 81)
- IGHM (immunoglobulin heavy constant mu)
- IL21R (interleukin 21 receptor)
- INF2 (inverted formin 2)
- KERA (keratocan)
- KLHL21 (kelch like family member 21)
- LAMA2 (laminin subunit alpha 2)
- LAMA3 (laminin subunit alpha 3)
- NFE2L2 (NFE2 like bZIP transcription factor 2)
- NOTCH1 (notch receptor 1)
- OARD1 (O-acyl-ADP-ribose deacylase 1)
- RPS6KA1 (ribosomal protein S6 kinase A1)
- TBX19 (T-box transcription factor 19)
- TERF2IP (TERF2 interacting protein)
- TUBB6 (tubulin beta 6 class V)
- ZNF148 (zinc finger protein 148)
- ZNF586 (zinc finger protein 586)
